Gene set: BRD-A19500257_geldanamycin_MCF10A_3_h_3.33_um
Species: Homo sapiens
Database: Harmonizome dataset LINCS L1000 CMAP Signatures of Differentially Expressed Genes for Small Molecules
Set type: small molecule perturbation
Association: gene-small molecule associations by differential expression of gene following small molecule perturbation
Measurement: gene expression by L1000 assay

Increased expression (162):
1060P11.3, AARS1, ABHD4, ACBD3, ACSL3, AQP3, ARHGEF2, ASNS, AUTS2, BAG3, BEX3, BLNK, C1S, CACYBP, CADM1, CALR, CAPN6, CBLB, CBS, CDC6, CDK2AP2, CETN2, CHAC1, CHORDC1, CLU,
COL1A2, COL5A2, CRELD2, CST3, CTH, CYB561, DDIT3, DDX3Y, DEFB1, DERL2, DNAJA1, DNAJB1, DNAJB2, DNAJB9, DNAJC3, EAF2, EDEM1, EFEMP1, EIF1AY, EIF2AK3, EIF5A, FICD, FKBP11, FOLR1, FUT8,
GARS1, GFPT1, GGH, GLRX, GOLPH3L, GPRC5B, GPX3, GUSBP11, H1-2, H2BC8, HERPUD1, HMGCS1, HMOX1, HPGD, HSP90B1, HSPA1A, HSPA2, HSPA4L, HSPA5, HSPA6, HSPA8, HSPB1, HSPB8, HSPH1, HYOU1,
IBTK, IDI1, IFRD1, IGHA1, IGHD, IGHM, IGKC, IGKV1-5, IGKV3-20, IGKV4-1, IGL, IGLJ3, IGLL3P, IGLV2-23, IGLV3-19, IL6ST, JCHAIN, KDELR3, KDM5D, LBH, LIMCH1, MAGT1, MANF, MBNL2, ME1,
MLEC, MSMO1, MTMR4, MZB1, NANS, NIBAN1, NSDHL, NUCB2, NUPR1, P4HA2, P4HB, PAPSS2, PDIA3, PDIA4, PDIA6, PDZD2, PHGDH, POU2AF1, PPIB, PRRC1, PSAT1, QPRT, RAD9A, SDF2L1, SEC22B,
SEC24D, SEC63, SEL1L, SERP1, SERPINH1, SHMT2, SLC12A2, SLC1A4, SLC33A1, SLC35B1, SLC7A11, SLPI, SPP1, SQLE, SRGN, SSR4, STT3A, SUCO, TCEAL9, TENT5A, TES, TMEM214, TMEM45A, TMEM97, TNNT1,
TRAM1, TSPAN13, TSPYL5, TUBA1A, UBE2C, UCHL1, UFD1, UGDH, WARS1, WIPI1, XBP1, ZIC1

Decreased expression (114):
- ACSL1 (acyl-CoA synthetase long chain family member 1)
- ADIPOQ (adiponectin, C1Q and collagen domain containing)
- ADM (adrenomedullin)
- ADORA2B (adenosine A2b receptor)
- ADRB2 (adrenoceptor beta 2)
- AKAP1 (A-kinase anchoring protein 1)
- AKAP12 (A-kinase anchoring protein 12)
- ALDH1A3 (aldehyde dehydrogenase 1 family member A3)
- APLP2 (amyloid beta precursor like protein 2)
- AREG (amphiregulin)
- ARHGDIB (Rho GDP dissociation inhibitor beta)
- ATP1B3 (ATPase Na+/K+ transporting subunit beta 3)
- BAZ1A (bromodomain adjacent to zinc finger domain 1A)
- CA2 (carbonic anhydrase 2)
- CCN1 (cellular communication network factor 1)
- CCND1 (cyclin D1)
- CD200 (CD200 molecule)
- CD36 (CD36 molecule (CD36 blood group))
- CDK5R1 (cyclin dependent kinase 5 regulatory subunit 1)
- CEBPD (CCAAT enhancer binding protein delta)
- CRABP2 (cellular retinoic acid binding protein 2)
- CST1 (cystatin SN)
- DDX21 (DExD-box helicase 21)
- DEPP1 (DEPP autophagy regulator 1)
- DPP4 (dipeptidyl peptidase 4)
- DUSP1 (dual specificity phosphatase 1)
- DUSP2 (dual specificity phosphatase 2)
- DUSP4 (dual specificity phosphatase 4)
- DUSP5 (dual specificity phosphatase 5)
- DUSP6 (dual specificity phosphatase 6)
- EGR1 (early growth response 1)
- EGR2 (early growth response 2)
- EGR3 (early growth response 3)
- EMP1 (epithelial membrane protein 1)
- ENO1 (enolase 1)
- EPHA2 (EPH receptor A2)
- EREG (epiregulin)
- ETS2 (ETS proto-oncogene 2, transcription factor)
- EZR (ezrin)
- F13A1 (coagulation factor XIII A chain)
- F2RL1 (F2R like trypsin receptor 1)
- FABP4 (fatty acid binding protein 4)
- FAS (Fas cell surface death receptor)
- FKBP5 (FKBP prolyl isomerase 5)
- FOSL1 (FOS like 1, AP-1 transcription factor subunit)
- FRZB (frizzled related protein)
- FXYD5 (FXYD domain containing ion transport regulator 5)
- GBP2 (guanylate binding protein 2)
- GDF15 (growth differentiation factor 15)
- GOLGA8A (golgin A8 family member A)
- GRB14 (growth factor receptor bound protein 14)
- HAS2 (hyaluronan synthase 2)
- HBB (hemoglobin subunit beta)
- HES1 (hes family bHLH transcription factor 1)
- HMGA2 (high mobility group AT-hook 2)
- IER3 (immediate early response 3)
- IGF2BP3 (insulin like growth factor 2 mRNA binding protein 3)
- IMPDH2 (inosine monophosphate dehydrogenase 2)
- INHBB (inhibin subunit beta B)
- ITGA6 (integrin subunit alpha 6)
- JADE2 (jade family PHD finger 2)
- JUNB (JunB proto-oncogene, AP-1 transcription factor subunit)
- KLF6 (KLF transcription factor 6)
- KLK10 (kallikrein related peptidase 10)
- KRT15 (keratin 15)
- LAPTM5 (lysosomal protein transmembrane 5)
- LIF (LIF interleukin 6 family cytokine)
- LOC100505650
- MAGEA3 (MAGE family member A3)
- MAGEA6 (MAGE family member A6)
- MCL1 (MCL1 apoptosis regulator, BCL2 family member)
- MEX3D (mex-3 RNA binding family member D)
- MYC (MYC proto-oncogene, bHLH transcription factor)
- NDN (necdin, MAGE family member)
- NFKBIA (NFKB inhibitor alpha)
- NOP16 (NOP16 nucleolar protein)
- NPY1R (neuropeptide Y receptor Y1)
- P2RX5 (purinergic receptor P2X 5)
- PDGFA (platelet derived growth factor subunit A)
- PFKP (phosphofructokinase, platelet)
- PHLDA1 (pleckstrin homology like domain family A member 1)
- PHLDA2 (pleckstrin homology like domain family A member 2)
- PLAGL1 (PLAG1 like zinc finger 1)
- PLAT (plasminogen activator, tissue type)
- PLIN2 (perilipin 2)
- RRS1 (regulator of ribosome synthesis 1)
- S100A2 (S100 calcium binding protein A2)
- S100A8 (S100 calcium binding protein A8)
- S100A9 (S100 calcium binding protein A9)
- SATB1 (SATB homeobox 1)
- SCD5 (stearoyl-CoA desaturase 5)
- SCGB2A2 (secretoglobin family 2A member 2)
- SERPINE1 (serpin family E member 1)
- SFRP1 (secreted frizzled related protein 1)
- SINHCAF (SIN3-HDAC complex associated factor)
- SNAI2 (snail family transcriptional repressor 2)
- SOX4 (SRY-box transcription factor 4)
- SRPX (sushi repeat containing protein X-linked)
- STC1 (stanniocalcin 1)
- TACSTD2 (tumor associated calcium signal transducer 2)
- TEX10 (testis expressed 10)
- TFF1 (trefoil factor 1)
- TFPI2 (tissue factor pathway inhibitor 2)
- TGFB1 (transforming growth factor beta 1)
- TIPARP (TCDD inducible poly(ADP-ribose) polymerase)
- TNC (tenascin C)
- TSKU (tsukushi, small leucine rich proteoglycan)
- TXN (thioredoxin)
- VCAN (versican)
- VNN1 (vanin 1)
- WEE1 (WEE1 G2 checkpoint kinase)
- ZFP36 (ZFP36 zinc finger CCCH-type)
- ZFP36L1 (ZFP36 like 1 zinc finger CCCH-type)
- ZFP36L2 (ZFP36 like 2 zinc finger CCCH-type)
